Organism: Homo sapiens
Source: Harmonizome dataset Tahoe Therapeutics Tahoe 100M Perturbation Atlas
Set type: drug perturbation
Association: gene-drug perturbation associations by differential expression of gene following drug perturbation
Measurement: gene expression by RNA-seq

Increased expression (100):
ITGA2, ERO1A, MT2A, PITPNC1, CD55, SPTBN1, MT1X, FAM3C, APLP2, DOCK5, TFPI, PTPN14, MYO1E, NHS, FNDC3B, SEMA3C, AREG, SAMD4A, NR3C1, ARHGAP5, SERPINA1, RNF19A, NRIP1, NAMPT, GBE1,
RERE, RIMKLB, TXNIP, TMC5, PABPC1, TMEM51, GPCPD1, PDZD8, MT1E, HIVEP2, TMCC3, EPAS1, GPRC5A, NRP1, KYNU, TGM2, B2M, ARHGAP42, PATJ, TBC1D8, PHF3, JMJD1C, SVIL, MCL1, ZNRF1,
NOTCH2, ZC3H12C, PCBP2, FOXP1, IGF2BP2, BACE2, PHLDB2, RAB10, MAP4K3, BARX2, RAPGEF2, UBE2H, CAMK1D, BPTF, TC2N, STRN3, SLC35F5, RAP2B, ADAM28, BICC1, ESYT2, TESC, FNIP1, LRBA, IFI27,
B4GALT5, IL6ST, RBM47, SLC38A2, HOMER2, CRIM1, COXFA4L3, SHC4, SNAPC1, EIF1, FOSL2, RALGAPA1, PMEPA1, UGCG, OSMR, DUSP5, PPARD, SERPINB1, GPATCH2L, ANKRD17, RBPMS, CD2AP, SP140L, MAGI2, STAT3

Decreased expression (100):
MMP7, PTMA, LAMC2, ASPH, ANXA2, FUT8, PARD3, POTEF, ACTG1, IGFBP3, MAML2, SYNE2, TMSB10, AHNAK, AHNAK2, FLNB, ARHGAP26, F3, LAMA4, FTH1, HSPA5, KDM5B, PDLIM5, ARHGAP32, BCAT1,
IER3, PLAT, TPM4, PLAU, EZR, TMSB4X, INPP4B, DTNA, PICALM, FTL, CALM2, DST, CCNY, ABL2, NDRG1, IGF1R, MEF2A, S100A6, LPP, MAP1B, TPM1, RAB7A, MCU, SLCO3A1, ACTN4,
GNAS, TSC22D2, VCL, MBOAT2, PLEC, PCDH7, NCKAP5, PRKCA, CP, GRB10, KRT8, FLNA, S100A10, TPT1, PTTG1IP, ITGB4, MYH9, SCD, SEMA3A, WSB1, CLIC4, LMNA, ZMIZ1, HMGA1, TRIO,
HNRNPA2B1, YWHAZ, H1-0, YBX1, SLC7A11, HIVEP3, FOSL1, RAB1A, CTNNA1, ANKRD11, VIM, FMNL2, SEMA4B, PARP14, PDXK, HSPG2, DHRS9, KMT2C, VEGFA, ENO1, SPAG9, PKM, GSK3B, SLC5A3, INSIG1

Gene list: Lenalidomide (hemihydrate)_CFPAC-1
Lenalidomide (hemihydrate) perturbation in CFPAC-1 cell line (Tahoe Therapeutics)
